Organism: Rattus norvegicus
Source: Enrichr library DrugMatrix
Set type: genes differentially expressed in rat or human cells and tissues after a compound
Resource: https://ntp.niehs.nih.gov/drugmatrix/

Up-regulated or higher (306):
Acaa2, Acadl, Acadm, Acadvl, Acat1, Acot13, Acta1, Actn2, Acyp1, Adi1, Adora3, Afg3l2, Ak3, Akr1b1, Akt2, Alas1, Aldh6a1, Alkbh3, Ankmy2, Ankrd10, Ankrd13c, Anxa2, Anxa5, Apobec1, Aqp7,
Arf4, Arid2, Arl6ip5, Arl8b, Arrdc2, Asb8, Atp1b1, Atp5f1c, Atp5f1d, Atp5mf, Atp6v1f, Bckdhb, Bola1, Bpnt1, Bri3, Btbd1, Btf3, Bzw2, C10h17orf58, Ccdc141, Ccdc51, Ccl5, Ccng1, Cd74, Cdkn1a,
Cdv3l1, Cebpd, Cfl1, Chchd3, Chkb, Cidea, Ckm, Clns1a, Cops2, Cops4, Coq3, Coq5, Cox5a, Cox6a2, Cox8b, Cpt1b, Cpt2, Crym, Cs, Csrp3, Ctla2a, Cyb5b, Cycs, Cyp4b1, Dab2ip,
Decr1, Dennd5a, Depp1, Dhrs7c, Dlat, Dmac2, Dnaja2, Dnajc8, Dnlz, Dsp, Dusp11, Dync1i2, Dyrk2, Eef2, Efr3a, Egln1, Ehd4, Eif2b4, Eif3h, Eif4e, Eif4ebp1, Eif5, Emc10, Enc1, Ergic1,
Exosc4, Fahd2a, Fat1, Fgf9, Fitm1, Fkbp1a, Fkbp5, Fmc1, Fth1, Fundc1, Fxr2, Fyttd1, Gclm, Glod5, Glul, Gmpr, Golga7, Gpcpd1, Gpihbp1, Grpel1, Gstp1, Hadh, Hadhb, Hand1, Herpud1,
Hk1, Hmga2, Hnrnpk, Hnrnpm, Hprt1, Hrc, Hrg, Hspe1, Iars1, Ifngr1, Igfbp3, Inhbe, Ipo13, Irak1, Ivns1abp, Kat2b, Kdelr2, Kgd4, Khdc4, Klc1, Lamtor2, Ldb3, Ldhal1, LOC100910973, LOC120101643,
Lrg1, Lsm5, Luc7l2, Lyve1, Mdh1, Mdh2, Me3, Mfn2, Mgp, Mlycd, Mrpl15, Mrpl17, Mrpl18, Mrps15, Mrps23, Mrps30, Msl3, Mtus1, Mxd4, Mybpc3, Myh9, Myl3, Napg, Ndrg4, Ndufa10l1,
Ndufa3, Ndufa5, Ndufb10, Ndufb7, Ndufv2, Nedd8, Nek9, Nexn, Nfib, Cbfb, Nme2, Nnt, Nomo1, Npepl1, Npm1, Nr0b2, Nudt7, Ola1, Pdk4, Pdlim1, Pdlim4, Pdp1, Phb2, Phospho1, Plaat3,
Plekhf1, Plpp7, Pnpla2, Pnrc2, Poglut3, Polr2f, Popdc2, Ppargc1a, Ppfibp1, Ppp1cb, Ppp1r3c, Ppp2ca, Psma4, Psma6, Psmb9, Psmd2, Psme1, Psme2, Ptcd3, Ptges2, Ptpa, Rack1, Rapgef5, Rbis, Rbm18,
Resf1, Retsat, RGD1564906, Rnasek, Rnf7, Rpl10, Rpl10a, Rpl12, Rpl6, Rps10, Rps11, Rps15, Rps17, Rps19, Rps20, Rps3a, Rps6, Rps8, Rpsa, Rsl1d1, Scn1b, Scn7a, Scnm1, Sdf4, Serbp1,
Sesn1, Slc25a20, Slc30a9, Slc4a1ap, Slc7a6, Smarcd3, Snrpel1, Sod2, Sorbs1, Spop, Spsb1, Srsf11, Ssr3, Stard7, Stt3b, Sult1a1, Tarbp2, Tbca, Tcp1, Tefm, Tfam, Tfrc, Tgm2, Timm10, Timm23,
Timp4, Tmed2, Tmed9, Tmem126a, Tmem14c, Tmem212, Tmem252, Tmem65, Tmod1, Tnni3, Tob2, Tpt1, Trappc13, Trim63, Tsc22d3, Tsc22d4, Tspan12, Ttc19, Txn1, Tyrobp, Uba2, Urod, Usp14, Vdac2, Vdac3,
Vegfa, Wars1, Wbp1l, Wdr18, Wsb2, Xpo1

Down-regulated or lower (294):
Abcf2, Abhd18, Abtb2, Acads, Acss2, Acta2, Adam15, Adamts1, Adprhl1, Agl, Auh, Alas2, Alb, Alpk3, Amfr, Ankrd9, Apoo, Araf, Arhgap21, Armcx3, Atf3, Atp5f1a, Atp5mc1, Atp5mc2, Atp5mc3,
Atp5po, Atp6v0b, Atp6v1c1, Babam2, Bach1, Bag3, Bnip3l, Btg2, Bud31, C13h1orf115, C17h6orf62-ps1, Ca14, Calm3, Casq1, Cavin1, Cavin3, Ccnd2, Cdc42, Cep85, Ciapin1, Cisd1, Clp1, Coa5, Col4a1, Col5a1,
Col6a1, Coq10a, Cox14, Cox18, Cox7a2l, Cox7b, Cpd, Cryab, Csde1, Ctdsp1, Cul3, Cx3cl1, Cxcl11, Cxcl12, Cxxc5, Dars1, Ddit4l, Ddx6, Dhrs11, Dlc1, Doc2g, Dpp7, Dus1l, Dusp2, Echdc2,
Echs1, Eef1b2, Eef1g, Ehd1, Eif2s2, Eln, Etfb, Eva1b, Faap24, Fam120a, Fbxo9, Fech, Fermt2, Fhl1, Fhl2, Flna, Fos, G0s2, Git2, Gja1, Gnb1, Gpc1, Gpx3, Guk1, Hbs1l,
Hhatl, Hibadh, Hsbp1, Hspa8, Hspb6, Hspb8, Ibsp, Icam2, Idh3g, Igfbp6, Il2rg, Immt, Inha, Iqsec2, Isoc2b, Itm2c, Ivd, Jun, Jup, Kansl2, Kcnk3, Klf4, Kmt2b, Lamp1, Lamtor4,
Larp4b, Ldha, Ldhb, Lgals1, Lix1l, Lman1, Lmcd1, Lmod2, LOC690109, Lrp1, Ltbp4, Macrod1, Mag, Map2k1, Marcksl1, Mims1, Mlip, Mrfap1, Mrpl28, Mrpl41, Mrpl43, Mrps16, Mrps24, Myadm, Mylk3,
Nap1l4, Napa, Ndufaf3, Ndufaf8, Ndufb5, Ndufb8, Ndufs2, Ndufs7, Nedd4, Niban2, Nid2, Nipsnap1, Nit1, Nlgn2, Nrbp2, Nrep, Ntmt1, Nudt4, Pacsin3, Papss1, Pcbp1, Pdlim3, Penk, Pgam1, Pgap6,
Pgk1, Phldb1, Pitpnb, Pkdcc, Pklr, Pkp2, Pla2g5, Plec, Pln, Plxnd1, Pmvk, Pnrc1, Prdx2, Prpf6, Prph, Psmb10, Psmb7, Psmc5, Psmd11, Psmd13, Psmd6, Pth2r, Pts, Pttg1ip, Puf60,
Pxdn, Pxmp2, Rai14, Raly, Rarres2, Rd3l, Rere, Rgs5, Rhot1, Rmnd5a, Rnpep, Rpl23, Rrad, Rrp7a, RT1-Da, S100a1, S100a16, Sdcbp, Sdhb, Sdhd, Selenop, Selenow, Septin2, Serf2, Sert1,
Sh3bgr, Shank3, Shb, Slc25a4, Slc2a4, Slc35f5, Slc38a2, Slc48a1, Slc4a3, Slc6a18, Slc6a8, Sln, Smpd1, Snrpb, Snw1, Sorbs2, Sox4, Sparcl1, Spink8, Sptbn1, Srsf5, St3gal5, St3gal6, Stmn1, Dst,
Tacr1, Tagln2, Tcf4, Tcp11l2, Thada, Tjp1, Tle5, Tmbim6, Tmcc2, Tmem147, Tmem256, Tmem38a, Tnfrsf12a, Tns1, Tomm22, Tpm1, Tpm4, Trak2, Trim72, Tsc22d1, Tsen34, Ttn, Tubb4b, Tubb5, Txnip,
Ube2b, Ube2f, Ubl3, Ucp2, Ugp2, Uqcrc2, Uqcrh, Uso1, Usp5, Vim, Xirp1, Ybx1, Ybx3, Ypel3, Ywhag, Zfp330, Zfp36l1, Zfp638, Zfx

Gene set: Sotalol-2000 mg/kg in Water-Rat-Heart-3d
